# CNPY4

Organism: Homo sapiens
Source: CM4AI KOLF21J CRISPRi Gene Perturbation Atlas, Harmonizome

Up-regulated genes (258):
ABCC11, ACCS, ADAM28, ADCY4, AGR3, AGRN, AHSG, AKR1C2, ALDH3A1, ALX4, AMACR, ANKRD63, AOC3, AQP1, ASAH2, ASPA, ATP5MGL, B3GALT2, BAD, BCL2A1, BHLHA15, BMP3, BOD1L1, BRI3, BSND,
BTK, C1QTNF1, C6orf58, C8orf48, CALHM2, CAPS, CARD6, CCDC15, CCDC152, CCDC17, CCDC187, CCDC78, CCER2, CD160, CD177, CD226, CD3E, CDKN1B, CEBPE, CFAP157, CFAP206, CFDP1, CHRM1, CIB4, CLCNKB,
CLIC3, CLPS, CNGB1, COL11A2, COL15A1, CPA2, CPSF4L, CST6, CSTPP1, CXCR6, CYBRD1, CYSLTR1, DCAF4L1, DCTN5, DDX1, DHH, DIO1, DKK1, DRD5, DUSP15, DUSP29, DYNLT3, EBI3, EFCAB9, F5,
FAM186A, FAM209B, FAM76B, FGF4, FIRRM, FOXD1, FOXL2, FRAS1, FSCN2, GABRG1, GAD2, GALC, GALR3, GARIN1A, GJA3, GJC1, GMNC, GOLGA6L4, GPR146, GPR55, H3-5, HCLS1, HCN2, HLA-DOB, HMGCS2,
HMX1, HSD17B1, IBSP, ICAM4, IFITM5, IGFBP7, ITGAM, ITPKA, IZUMO4, KATNBL1, KCNE2, KCNK7, KCTD11, KLHDC4, KLK11, KRT80, KRT86, LIX1, LPAR5, LRRC31, LRRN4, LRRTM2, LY6G5C, LYZL6, MAEL,
MAF1, MAGEA11, MAGEB2, MAL2, MAP3K19, MCEE, MDN1, MEIS3, MEP1B, MICA, MNS1, MNT, MOBP, MORC1, MPP4, MRC1, MRLN, MS4A7, MUC20, MUSTN1, MYADML2, NANOS3, NCOA2, NIT2, NOTCH2NLR,
NPIPB15, NR5A2, NTF4, OR2AG2, OR5A2, OSR1, OSR2, OTOF, OXT, PAPOLB, PATE2, PCDH20, PCDHA2, PCMTD1, PDE6A, PF4V1, PLEK2, PLG, POF1B, POPDC2, PPP1R14D, PPP1R3A, PRG4, PRH2, PRRT1,
PRSS41, PTCD2, PTPN20, PTPRG, PYGM, RAB12, RAB21, RABGEF1, RASGRP3, RBBP8NL, RD3, RETREG2, RGS8, RIPPLY2, RSF1, RSPO3, RTN2, RTP4, SDR42E1, SEC14L3, SFTPB, SH2D6, SH3GL2, SHOX2, SKOR1,
SLC10A5, SLC11A1, SLC1A7, SLC22A8, SLC6A12, SOAT2, SORBS1, SP6, SPATA45, SPON1, SPRN, ST3GAL3, STAB1, STMND1, SULT1B1, TAS2R43, TBC1D26, TCF19, TDO2, TENT5D, TFAP2A, TFEB, TM4SF20, TMEM132E, TMEM171,
TMPPE, TNKS, TPBGL, TRABD2B, TRDN, TREML2, TRIQK, TRPM2, TSGA10IP, TSPAN16, TSSK1B, TSSK6, UBR3, UFSP1, UGT1A8, UMOD, UNC119B, USH1G, VMAC, VWA3B, WDR87, WNT3A, WNT4, WNT9B, YY2,
ZC3H12D, ZFAND5, ZIC4, ZMYND8, ZNF510, ZNF547, ZNF706, ZNF99
